# MCF7 CUDC-101 10NM 24H

Organism: Homo sapiens
Source: Enrichr library Sciplex Drug Perturbation Signatures 2025
Set type: genes differentially expressed after treatment with a drug or compound
Resource: https://jaspar.elixir.no/

Up-regulated or higher (497):
ABCA5, ABCC5, ABL2, ACIN1, ADAMTS19, ADCY1, ADCY9, ADISSP, AFDN, AFTPH, AHDC1, AHNAK, ALCAM, AMZ1, ANKIB1, ANKRD26, ANKRD27, ANKS1B, ANO6, ANXA7, AP2A2, APMAP, APPL2, ARFGEF1, ARFGEF3,
ARHGAP21, ARHGAP24, ARHGAP26, ARHGAP35, ARHGEF28, ARID2, ARID5B, ARL13B, ARL3, ARMC9, ARRB1, ASXL2, ATAD2B, ATM, ATP1B1, ATP1B3, ATP2B1, ATP2B4, ATP6AP1, ATP6V1A, ATP6V1G1, ATRNL1, ATRX, B3GALNT1, BBS2,
BBS4, BBX, BCAS3, BCAS4, BCKDHB, BMPR1A, BRD10, BRD4, BSG, C1QBP, CA4, CACNA1C, CAMKMT, CANX, CASKIN2, CCDC47, CCDC50, CCDC92, CCN5, CCSER1, CD63, CDC42SE1, CDH18, CDK12, CELSR1,
CEP290, CERS2, CERS6, CHFR, CHORDC1, CKAP4, CLTC, CMTM4, CMYA5, CNKSR3, CNPY2, COL12A1, COL4A6, COX4I1, COX6C, CRADD, CST3, CTR9, CTSD, CTSH, CXXC5, CYB561, CYB5R1, CYP1B1, DBI,
DCDC2, DDOST, DERL1, DFFA, DHX32, DIAPH1, DICER1, DIP2C, DIS3L2, DNAJC13, DNAJC15, DNAJC5, DNASE1, DNMBP, DRAM1, DSPP, DTNA, DYRK1A, EDA, EDC3, EEIG1, EHMT1, EIF2AK3, EIF2B2, EIF4G3,
ELOVL2, EMC3, EMCN, EML5, EMSY, ENAH, ENO1, EPC2, EPHA6, EPHA7, EPS15, EPS15L1, ERBB4, ESR1, EZH2, FAN1, FBP1, FBXL20, FBXO22, FDPS, FER, FHIT, FIGN, FKBP4, FLNB,
FOCAD, FUT8, GALNT11, GALNTL6, GAN, GATA3, GCLC, GIGYF2, GLCCI1, GNA12, GNAI2, GNAS, GNB1, GNGT1, GNPTAB, GPBP1L1, GPC6, GPHN, GPR137, GPRC5A, GREB1, GREB1L, GRHL2, GSTM3, GTF2I,
H1-10, HACD3, HDLBP, HECTD1, HECW2, HELZ, HERC1, HNRNPL, HOMER2, HS6ST3, HSCB, HSPA8, HSPH1, HUWE1, IARS1, ICMT, IGFBP4, IGFBP5, ILF3, INSIG1, INVS, IQANK1, IQGAP1, IRAK1, IREB2,
ITFG1, ITGAV, ITPRID2, ITSN2, JAK1, JAK2, KANSL1, KANSL1L, KATNIP, KCMF1, KCNK15, KDM4A, KHDC4, KHDRBS1, KIAA0319L, KIDINS220, KIF21A, KLHDC10, KMT2A, KNL1, KRI1, KRT18, KRT8, KTN1, LAMP1,
LAMP2, LARGE1, LDLRAD3, LEPROT, LETM1, LGALS12, LLGL2, LMBR1, LPCAT1, LRPAP1, LRRC75A, LSG1, LSM4, LTAP1, LURAP1L, LY6E, MACF1, MACROD2, MALRD1, MAN1A1, MAN2A1, MAP2K4, MAP3K1, MAP3K7, MARK2,
MARVELD3, MBNL1, MCMBP, MDGA2, MECOM, MED13, MGAT5, MICU2, MLEC, MLLT3, MON2, MPP2, MSI2, MUSK, MYO5B, MYO6, MZT2B, NAALADL2, NCAM2, NECAB1, NEK1, NF1, NHS, NINJ1, NIPBL,
NMD3, NPC2, NPEPPS, NR2F2, NR6A1, NRCAM, NRIP1, NUCB2, NUP107, NUP210L, NXPH1, OFD1, OGDH, OSBP2, P2RX4, PACS1, PANK3, PCNX1, PCSK7, PCYT1A, PDE8A, PDGFA, PDSS2, PDZRN3, PERP,
PI4KA, PIGT, PKM, PKNOX1, PLEKHA7, PLEKHM2, PLOD2, PLXDC2, PLXND1, PMEPA1, PNKP, POLG2, PPIB, PPM1K, PPP1R13B, PPP1R15B, PPP2R5E, PPP6R2, PPT1, PRDM2, PRELID1, PRKCA, PRKCE, PRLR, PRXL2A,
PSMA5, PSMB7, PSMD4, PTDSS1, PTK2, PTPRG, PTPRK, RAB11FIP3, RAB3GAP1, RAB7A, RABGAP1, RAD9A, RALGAPA2, RB1CC1, RDX, REEP3, REPS2, RERE, RESF1, REV1, RFX3, RGS17, RGS6, RHBDD2, RHOBTB3,
RMDN1, RNF10, RNF13, ROCK2, RPL5, RPN1, RRBP1, S1PR3, SACK1B, SAMD12, SARS2, SCAMP2, SCD, SDK1, SEM1, SENP5, SESTD1, SEZ6L2, SFPQ, SFTPA2, SFXN2, SGCG, SGPL1, SIDT1, SLC24A3,
SLC25A25, SLC35E1, SLC35F5, SLC38A2, SLC39A6, SLC44A1, SLC4A2, SLC6A14, SLIT3, SMAP1, SMARCC1, SMG1, SORT1, SPATA13, SPATS2, SPECC1, SPG7, SPIRE1, SPOP, SPTSSB, SQLE, SRGAP1, SRPK2, SSBP3, SSH2,
STARD10, STARD13, STC1, STC2, STK26, STRN3, SUCO, SUGP2, SYT1, TANC2, TAOK1, TASOR, TBC1D5, TBC1D9, TBX2, TCAF1, TCF12, TELO2, TENT2, TET2, TET3, TEX14, TFAP2C, TFF1, THEM6,
THOC2, THRB, TMBIM6, TMED3, TMEM64, TMPRSS4, TMTC3, TOM1L1, TOM1L2, TPBG, TPRA1, TPRN, TRAPPC6B, TRAPPC8, TRERF1, TRIM16, TRIP12, TRIR, TRNAU1AP, TRPS1, TSPAN15, TTBK2, TTC28, TUBD1, TUG1,
TXNRD1, UACA, UBE2H, UBE2M, UBE3D, UBL4A, UBP1, UBQLN1, UBR1, UBR3, UBXN2A, UGCG, UNK, URGCP, USP3, USP32, UXS1, VAV3, VEZT, VPS13A, VPS26C, VPS45, WAC, WDR20, WNK1,
WNT7B, WWP1, YIPF3, YIPF4, YWHAB, ZBTB7A, ZDHHC20, ZDHHC21, ZFAND3, ZFAND6, ZFC3H1, ZFP62, ZHX3, ZNF217, ZNF385B, ZNF397, ZNF407, ZNF43, ZNF431, ZNF804B, ZSWIM6, ZZEF1

Down-regulated or lower (499):
AARS1, ABCC3, ABHD2, ABR, ACACA, ACSL3, ACTG1, ACTN1, ACTN4, ACTR3, ADGRG6, ADNP, AGAP1, AK1, AMBRA1, AMMECR1, ANKRD11, ANKRD28, AOPEP, APPBP2, ARB2A, ARID1A, ARID4B, ARMH3, ARPC2,
ARSG, ASAP2, ASCC1, ASCC3, ATAD2, ATG7, ATP2C2, ATP5F1E, ATP8B1, ATP9A, ATXN1, ATXN3, AVL9, B4GALT1, BASP1, BCL2, BCR, BMP7, BMPR2, BPTF, BRAF, BRCA1, BRI3BP, BRIP1, BTN3A3,
CACNG4, CADM1, CADPS2, CALU, CAMSAP2, CAPN1, CAPNS1, CAPZB, CARM1, CCDC125, CCDC170, CCND1, CCNI, CD151, CDC14A, CDK4, CELF1, CEMIP2, CHD1, CLASP2, CLPX, CLSTN1, CMIP, COPE, CORO1B,
COX8A, CRK, CRTC3, CSNK1A1, CTNND2, CUEDC1, CUX1, DAAM1, DBNDD1, DCAF4, DDHD1, DDX17, DDX56, DEK, DGKH, DHX9, DLG5, DNPEP, DOCK1, DPH6, DSCAM, DSTN, DSTYK, DYNLL2, EDF1,
EEIG2, EIF2AK2, EIF3E, EIF3H, EIF4B, EIF4G2, EIF5, ELAPOR1, ELP2, ENSA, EPHA4, ERBB3, ERBIN, ERC2, ESYT1, ESYT2, EVL, EXOC4, FAF1, FAM13B, FANCA, FANCI, FBXL18, FBXO34, FGF13,
FN1, FNBP4, FOXK1, FOXO3, FOXP1, FRYL, FZR1, GAB2, GALNT10, GAPDH, GATAD2A, GATAD2B, GDI2, GFRA1, GLG1, GNA14, GNAQ, GNPDA1, GPATCH8, GPR107, GRB2, GSE1, GSTO2, GTF2IRD1, H3-3B,
HDAC8, HECTD4, HELZ2, HEXA, HIPK2, HLA-E, HNRNPA2B1, HNRNPC, HP1BP3, HS3ST3A1, HSDL2, HSP90AA1, HSP90B1, HSPB1, IFI27, IFI6, IMMP2L, INO80, ITGB4, JARID2, JMJD1C, JUP, KAT6B, KAZN, KDM2A,
KDM3B, KIF14, KIF2A, KLHL36, KPNA6, KPNB1, KRT19, KRT80, KSR2, LCOR, LGALS3, LGALS3BP, LIMS1, LIN52, LITAF, LMNA, LMNB1, LOC112694756, LONP2, LPP, LRP1B, LRRFIP1, MACC1, MAML1, MAML2,
MAP3K11, MAP3K20, MAP3K5, MAP3K9, MAPK9, MARCHF7, MAVS, MB21D2, MDH2, MDM2, MED13L, METTL2A, MGMT, MICU1, MKI67, MKLN1, MLLT10, MMS22L, MPG, MPZ, MREG, MRPL13, MRTFA, MSL2, MTDH,
MTHFD1L, MTSS1, MXD4, MYADM, MYH9, MYL6, MYO10, MYO1E, N4BP2L2, NAA15, NALF1, NAP1L1, NCOR2, NFATC2IP, NFX1, NHP2, NOP56, NOP58, NPTN, NRAS, NSD1, NT5C2, NUCKS1, NUP210, OGA,
OSBPL8, P4HB, PAN3, PARD3, PARP14, PARVA, PAWR, PCDH7, PCED1B, PCM1, PCSK6, PDLIM5, PFKFB3, PGK1, PHF14, PICALM, PIP4K2A, PIP5K1A, PITPNA, PITPNC1, PKN2, PKP4, PLXNA4, PNKD, POLR2L,
POTEF, POU2F1, PPP1R21, PPP2R2A, PPP2R2D, PPP2R3C, PPP3CA, PPP3CB, PPP4R1, PREX1, PRICKLE2, PRKDC, PRMT1, PRPF40A, PRPF6, PRR11, PRRC2B, PSD3, PSMA7, PSME1, PTER, PTGES3, PTPN1, PTPRA, PTPRS,
PTRH2, PUS7, PXDN, RAB10, RAB22A, RABGAP1L, RACK1, RAD51C, RALY, RANBP17, RAP1A, RAP1B, RBM14-RBM4, RBM3, RBPMS, RCOR1, REPS1, REST, REV3L, RGS12, RHEB, RHOA, RNASE1, RNASE12, RNASE3,
RNF115, RNF130, ROBO1, RPL10A, RPL11, RPL13A, RPL14, RPL15, RPL18, RPL23A, RPL27A, RPL28, RPL30, RPL31, RPL34, RPL35, RPL35A, RPL36, RPL37, RPL37A, RPL39, RPL4, RPL7A, RPL8, RPLP1,
RPLP2, RPRD2, RPS11, RPS12, RPS15, RPS17, RPS18, RPS2, RPS21, RPS24, RPS27, RPS27A, RPS28, RPS29, RPS3, RPS6, RPS8, RPS9, RREB1, RRP1B, RUNX1, RYBP, SAP30BP, SCFD1, SECISBP2,
SEMA3B, SEMA3C, SEMA4B, SENP6, SEPTIN6, SEPTIN9, SERINC5, SETD5, SETDB1, SETX, SF3B2, SFMBT2, SH3BGRL, SHANK2, SHLD2, SIPA1L3, SKA2, SLC43A2, SLC7A2, SLF2, SLTM, SMCHD1, SMIM14, SMIM44, SMURF1,
SMYD3, SNTB2, SNX6, SON, SOS1, SPAG9, SPATA7, SPIDR, SPTLC2, SRGAP2, SRSF4, STAT1, STAU1, STK24, STK39, STT3B, STX6, STX8, SUCLG2, SUPT16H, SVIL, SYAP1, SYCP2, SYNE2, SYTL2,
TAC4, TAF1, TAPBP, TBL1XR1, TCF7L2, TFDP2, TGFB2, THOC7, TIAM1, TLK1, TLK2, TM7SF2, TMEM120B, TMEM131L, TMEM164, TMSB4X, TOB1, TOP1, TP53, TPM1, TPM4, TPT1, TRAPPC9, TRIM37, TRIP11,
TRPM7, TSC22D1, TUBA1B, TUBB, UBAP2, UBB, UBC, UBE2B, UBE2D2, UBE2E2, UBE2K, UBE3C, UBTF, UGDH, UQCRQ, URM1, UTRN, VAC14, VCL, VDAC2, VMP1, VPS72, VSIG10, VTI1A, WASF2,
WDR59, WWC1, WWOX, WWP2, WWTR1, XBP1, XPO1, XPO4, XPOT, XRCC4, YWHAE, YWHAZ, ZC3H18, ZC3HAV1, ZFHX3, ZMYM2, ZMYND8, ZNF292, ZNF367, ZNF394, ZNF609, ZNF638, ZNFX1, ZNRF3
